Set: CPC016 A549 6H-gw 441756-10.0
Species: Homo sapiens
Database: Enrichr library LINCS L1000 Chem Pert
Set type: genes differentially expressed after treatment with a drug or compound
Resource: https://clue.io/

Up-regulated or higher (196):
ACAA2, ACD, ADAMTS8, ADRA1A, AGPAT1, ARHGEF12, ATXN2L, AVEN, BCAR3, BNIP3, BRD3OS, BTF3P11, CALU, CALY, CAPRIN1, CCND1, CCNE2, CDC14A, CDH3, CDKN1B, CEBPZ, CEP76, COPS7B, COPZ1, CPD,
CYP51A1, DBI, DCAF11, DDX31, DDX42, DLEC1, DMWD, DPYSL4, DTNA, DTX2, EDEM1, ETF1, ETS1, FASTKD5, FBXO9, FOXM1, FRMPD1, GABBR2, GABPB1, GAPDH, GGCX, GRIK1, GSAP, GTF2H2B, HAVCR1,
HSPA1L, HSPG2, HUNK, HUS1, IDH3A, IDH3B, IFI44L, IFNA14, IFNW1, IFT74, IFT81, IGFALS, IGHM, IGHMBP2, IGKC, IL13RA1, IL16, IL22RA1, INF2, ING1, INPP5B, INTS9, IPO7, IPO9, IQSEC3,
IRF5, ITGA2B, ITGA5, ITGB1BP1, ITPR1, ITSN2, KATNA1, KBTBD2, KCNK5, KDM4A, KDM5B, KIAA0509, KIAA0513, KIF17, KIF18B, KIF22, KNG1, KRT4, LILRB3, LMO4, LOC145678, LPAR2, LSM14A, MAB21L1, MAPK14,
MARS1, MEAK7, MLEC, MLN, MPZL1, MSX1, MT1G, MYCBP2, NEU2, NFKBIB, NOS2, NOX1, NOX4, NPAS2, NPEPL1, NPHS1, NPM1, NPR2, NPRL3, NR0B1, NR0B2, NR2E3, NR4A3, NRIP3, NRP1,
NRP2, NRXN2, NRXN3, NTS, NUP133, OAS1, OASL, OCEL1, P2RY14, P2RY2, PATJ, PCNA, PGAM1, PHKA1, PIGF, PIP, PIP4K2A, PKLR, PLCE1, PPFIBP2, PPIA, PPP1CA, PPP1R14B, PRC1, PRDM5,
PREPL, PRPF40A, PRPSAP2, PRR14, PRX, PSMD10, PTGDR, PTPN22, PTPRC, PYGL, QKI, RBCK1, REEP4, RPA1, RREB1, RTN3, SEC63, SHTN1, SOS2, SYNRG, SYTL2, TAF4, TALDO1, TANC2, TAOK2,
TAPBPL, TAX1BP1, TBC1D1, TBX10, TCF12, TCP10L3, TIMP3, TM4SF1, TMED10, TNFRSF25, UBE3C, UBR7, USP15, VEGFA, WFDC8, WSB1, XK, YIPF1, YRDC, ZBTB24, ZNF10

Down-regulated or lower (82):
- GHITM (growth hormone inducible transmembrane protein)
- B3GAT1 (beta-1,3-glucuronyltransferase 1)
- FAM163A (family with sequence similarity 163 member A)
- ABCG4 (ATP binding cassette subfamily G member 4)
- AJAP1 (adherens junctions associated protein 1)
- ERG (ETS transcription factor ERG)
- ADGRB3 (adhesion G protein-coupled receptor B3)
- DPY19L2P2 (DPY19L2 pseudogene 2)
- ATP5PD (ATP synthase peripheral stalk subunit d)
- CACNB1 (calcium voltage-gated channel auxiliary subunit beta 1)
- C2orf72 (chromosome 2 open reading frame 72)
- CREBBP (CREB binding lysine acetyltransferase)
- C6orf62 (chromosome 6 open reading frame 62)
- PUM2 (pumilio RNA binding family member 2)
- APOC4 (apolipoprotein C4)
- CCL5 (C-C motif chemokine ligand 5)
- ADM (adrenomedullin)
- DIAPH1 (diaphanous related formin 1)
- AKR1C1 (aldo-keto reductase family 1 member C1)
- GOLPH3L (golgi phosphoprotein 3 like)
- BTG3 (BTG anti-proliferation factor 3)
- CASP10 (caspase 10)
- ERAP1 (endoplasmic reticulum aminopeptidase 1)
- HEG1 (heart development protein with EGF like domains 1)
- CREBZF (CREB/ATF bZIP transcription factor)
- CACTIN (cactin, spliceosome C complex subunit)
- EHMT1 (euchromatic histone lysine methyltransferase 1)
- TBP (TATA-box binding protein)
- CCDC33 (coiled-coil domain containing 33)
- AMZ2 (archaelysin family metallopeptidase 2)
- ASGR2 (asialoglycoprotein receptor 2)
- PVRIG (PVR related immunoglobulin domain containing)
- TNFRSF4 (TNF receptor superfamily member 4)
- DSG2 (desmoglein 2)
- BAHD1 (bromo adjacent homology domain containing 1)
- CLNS1A (chloride nucleotide-sensitive channel 1A)
- CCDC81 (coiled-coil domain containing 81)
- KAZALD1 (Kazal type serine peptidase inhibitor domain 1)
- ADAMTS2 (ADAM metallopeptidase with thrombospondin type 1 motif 2)
- ABCC3 (ATP binding cassette subfamily C member 3)
- BABAM2 (BRISC and BRCA1 A complex member 2)
- FRMD4B (FERM domain containing 4B)
- ATP2A3 (ATPase sarcoplasmic/endoplasmic reticulum Ca2+ transporting 3)
- H3C11 (H3 clustered histone 11)
- DENR (density regulated re-initiation and release factor)
- NUDT7 (nudix hydrolase 7)
- CAPN1 (calpain 1)
- CCNF (cyclin F)
- GABRA4 (gamma-aminobutyric acid type A receptor subunit alpha4)
- NOP14-AS1 (NOP14 antisense RNA 1)
- DHRS2 (dehydrogenase/reductase 2)
- CTNND1 (catenin delta 1)
- ARTN (artemin)
- CENPM (centromere protein M)
- EVA1B (eva-1 homolog B)
- SGF29 (SAGA complex associated factor 29)
- BTC (betacellulin)
- SLC25A16 (solute carrier family 25 member 16)
- ARHGAP25 (Rho GTPase activating protein 25)
- ZNF91 (zinc finger protein 91)
- SMIM8 (small integral membrane protein 8)
- CHKA (choline kinase alpha)
- HADHB (hydroxyacyl-CoA dehydrogenase trifunctional multienzyme complex subunit beta)
- GPAA1 (glycosylphosphatidylinositol anchor attachment 1)
- CALM1 (calmodulin 1)
- ESRRA (estrogen related receptor alpha)
- PPIL2 (peptidylprolyl isomerase like 2)
- DEPDC5 (DEP domain containing 5, GATOR1 subcomplex subunit)
- BEND5 (BEN domain containing 5)
- BIN1 (bridging integrator 1)
- ATP6V0A2 (ATPase H+ transporting V0 subunit a2)
- CIB2 (calcium and integrin binding family member 2)
- BRCA2 (BRCA2 DNA repair associated)
- ZNF862 (zinc finger protein 862)
- BCAT1 (branched chain amino acid transaminase 1)
- CCDC40 (coiled-coil domain 40 molecular ruler complex subunit)
- DKFZP547G183
- COL8A1 (collagen type VIII alpha 1 chain)
- DLG3 (discs large MAGUK scaffold protein 3)
- CDV3 (CDV3 homolog)
- NR2C2 (nuclear receptor subfamily 2 group C member 2)
- ADGRB1 (adhesion G protein-coupled receptor B1)
